Gene list: MGS1473 Murine skel muscle collagen induced arthritis 1p5mpkg prednisolone treated v WT E-MTAB-1765
Species: Mus musculus
Database: Enrichr library SysMyo Muscle Gene Sets
Study: E-MTAB-1765
Set type: genes differentially expressed in disease samples or models against controls
Resource: http://sys-myo.rhcloud.com/

Up-regulated or higher (127):
- Exoc3l4 (exocyst complex component 3-like 4)
- Med28 (mediator complex subunit 28)
- Lsm3 (LSM3 homolog, U6 small nuclear RNA and mRNA degradation associated)
- Apoh (apolipoprotein H)
- Hs2st1 (heparan sulfate 2-O-sulfotransferase 1)
- Fubp1 (far upstream element (FUSE) binding protein 1)
- Zcchc24 (zinc finger, CCHC domain containing 24)
- Peak1 (pseudopodium-enriched atypical kinase 1)
- Rps5 (ribosomal protein S5)
- Hpn (hepsin)
- Ky (kyphoscoliosis peptidase)
- Pcdh19 (protocadherin 19)
- Eif3k (eukaryotic translation initiation factor 3, subunit K)
- Chrna1 (cholinergic receptor nicotinic alpha 1 subunit)
- Myh3 (myosin, heavy polypeptide 3, skeletal muscle, embryonic)
- Myo5c (myosin VC)
- Nrip1 (nuclear receptor interacting protein 1)
- Fbxw7 (F-box and WD-40 domain protein 7)
- Lcn2 (lipocalin 2)
- Slc30a1 (solute carrier family 30 (zinc transporter), member 1)
- Lmbr1 (limb region 1)
- Gimap6 (GTPase, IMAP family member 6)
- Coq10b (coenzyme Q10B)
- Pcgf3 (polycomb group ring finger 3)
- Rgma (repulsive guidance molecule family member A)
- Plet1os (placenta expressed transcript 1, opposite strand)
- Slco5a1 (solute carrier organic anion transporter family, member 5A1)
- Gm6297 (predicted gene 6297)
- Myog (myogenin)
- Rpia (ribose 5-phosphate isomerase A)
- Dleu2 (deleted in lymphocytic leukemia, 2)
- Tspan4 (tetraspanin 4)
- Tmem100 (transmembrane protein 100)
- Ecscr (endothelial cell surface expressed chemotaxis and apoptosis regulator)
- Adprhl1 (ADP-ribosylhydrolase like 1)
- Vtn (vitronectin)
- Srebf1 (sterol regulatory element binding transcription factor 1)
- Zfp827 (zinc finger protein 827)
- Acvr1 (activin A receptor, type 1)
- Pdcd4 (programmed cell death 4)
- Scn3b (sodium channel, voltage-gated, type III, beta)
- Ccnyl1 (cyclin Y-like 1)
- Uba5 (ubiquitin-like modifier activating enzyme 5)
- Sox6 (SRY (sex determining region Y)-box 6)
- Acadsb (acyl-Coenzyme A dehydrogenase, short/branched chain)
- Tnfaip2 (tumor necrosis factor, alpha-induced protein 2)
- Cadm1 (cell adhesion molecule 1)
- Mcam (melanoma cell adhesion molecule)
- Dusp14 (dual specificity phosphatase 14)
- Tspan31 (tetraspanin 31)
- Nedd4 (neural precursor cell expressed, developmentally down-regulated 4)
- Sln (sarcolipin)
- Pdp1 (pyruvate dehydrogenase phosphatase catalytic subunit 1)
- Lrtm1 (leucine-rich repeats and transmembrane domains 1)
- Aldh1a1 (aldehyde dehydrogenase family 1, subfamily A1)
- Cnst (consortin, connexin sorting protein)
- Acta2 (actin alpha 2, smooth muscle, aorta)
- Dbp (D site albumin promoter binding protein)
- Oard1 (O-acyl-ADP-ribose deacylase 1)
- Ppp1r1a (protein phosphatase 1, regulatory inhibitor subunit 1A)
- Cdyl (chromodomain protein, Y chromosome-like)
- Luc7l3 (LUC7-like 3 (S. cerevisiae))
- Osbp (oxysterol binding protein)
- Trappc4 (trafficking protein particle complex 4)
- Angptl2 (angiopoietin-like 2)
- Orm1 (orosomucoid 1)
- Plekhg3 (pleckstrin homology and RhoGEF domain containing G3)
- Slc8a3 (solute carrier family 8 (sodium/calcium exchanger), member 3)
- Cxxc5 (CXXC finger 5)
- Lrg1 (leucine-rich alpha-2-glycoprotein 1)
- Grem2 (gremlin 2, DAN family BMP antagonist)
- Sh3rf2 (SH3 domain containing ring finger 2)
- Akr1a1 (aldo-keto reductase family 1, member A1)
- Bcl6 (B cell leukemia/lymphoma 6)
- Dtna (dystrobrevin alpha)
- Lrrfip1 (leucine rich repeat (in FLII) interacting protein 1)
- Rfx5 (regulatory factor X, 5 (influences HLA class II expression))
- Lrp4 (low density lipoprotein receptor-related protein 4)
- Hmg20a (high mobility group 20A)
- Bmpr1a (bone morphogenetic protein receptor, type 1A)
- Gm9794 (predicted pseudogene 9794)
- Hamp2 (hepcidin antimicrobial peptide 2)
- Pxmp2 (peroxisomal membrane protein 2)
- Mtf2 (metal response element binding transcription factor 2)
- Cbfb (core binding factor beta)
- Stard3 (StAR related lipid transfer domain containing 3)
- Ppat (phosphoribosyl pyrophosphate amidotransferase)
- 2310030G06Rik (RIKEN cDNA 2310030G06 gene)
- Osbpl3 (oxysterol binding protein-like 3)
- Pds5b (PDS5 cohesin associated factor B)
- Pnmt (phenylethanolamine-N-methyltransferase)
- Rarb (retinoic acid receptor, beta)
- Tceal1 (transcription elongation factor A (SII)-like 1)
- Rps19bp1 (ribosomal protein S19 binding protein 1)
- Per2 (period circadian clock 2)
- RP23-449F12.8
- Egflam (EGF-like, fibronectin type III and laminin G domains)
- Riiad1 (regulatory subunit of type II PKA R-subunit (RIIa) domain containing 1)
- Slc5a6 (solute carrier family 5 (sodium-dependent vitamin transporter), member 6)
- Rpa1 (replication protein A1)
- Armcx4 (armadillo repeat containing, X-linked 4)
- Limd2 (LIM domain containing 2)
- Ppp1r15b (protein phosphatase 1, regulatory subunit 15B)
- Ndufb2 (NADH:ubiquinone oxidoreductase subunit B2)
- Gdnf (glial cell line derived neurotrophic factor)
- Rpl22 (ribosomal protein L22)
- Rps14 (ribosomal protein S14)
- A330023F24Rik (RIKEN cDNA A330023F24 gene)
- Csrnp2 (cysteine-serine-rich nuclear protein 2)
- Hlf (HLF transcription factor, PAR bZIP family)
- Abcc1 (ATP-binding cassette, sub-family C member 1)
- Pcbd2 (pterin 4 alpha carbinolamine dehydratase/dimerization cofactor of hepatocyte nuclear factor 1 alpha (TCF1) 2)
- D030056L22Rik (RIKEN cDNA D030056L22 gene)
- Orm3 (orosomucoid 3)
- Nfib (nuclear factor I/B)
- Ankrd12 (ankyrin repeat domain 12)
- Nr1d2 (nuclear receptor subfamily 1, group D, member 2)
- Rpl5 (ribosomal protein L5)
- Mcfd2 (multiple coagulation factor deficiency 2)
- Gpd2 (glycerol phosphate dehydrogenase 2, mitochondrial)
- Cdkal1 (CDK5 regulatory subunit associated protein 1-like 1)
- Maf (MAF bZIP transcription factor)
- Usp46 (ubiquitin specific peptidase 46)
- Cntnap2 (contactin associated protein-like 2)
- Fign (fidgetin)
- Rpl41 (ribosomal protein L41)
- Gnmt (glycine N-methyltransferase)
